Organism: Homo sapiens
Source: Harmonizome dataset NIBR DRUG-seq U2OS MoA Box Gene Expression Profiles
Set type: drug perturbation
Association: gene-drug perturbation associations by differential expression of gene following drug perturbation
Measurement: gene expression by RNA-seq

Increased expression (71):
- UQCR10 (ubiquinol-cytochrome c reductase, complex III subunit X)
- RPS18 (ribosomal protein S18)
- RPL35 (ribosomal protein L35)
- MYL2 (myosin light chain 2)
- RPL28 (ribosomal protein L28)
- FAU (FAU ubiquitin like and ribosomal protein S30 fusion)
- RPS5 (ribosomal protein S5)
- GSTP1 (glutathione S-transferase pi 1)
- EEF1D (eukaryotic translation elongation factor 1 delta)
- RPLP2 (ribosomal protein lateral stalk subunit P2)
- UBA52 (ubiquitin A-52 residue ribosomal protein fusion product 1)
- TMSB10 (thymosin beta 10)
- NDUFB11 (NADH:ubiquinone oxidoreductase subunit B11)
- RPL13A (ribosomal protein L13a)
- NDUFS8 (NADH:ubiquinone oxidoreductase core subunit S8)
- RPL18A (ribosomal protein L18a)
- ELOB (elongin B)
- CRYAB (crystallin alpha B)
- FTL (ferritin light chain)
- C19orf33 (chromosome 19 open reading frame 33)
- RPS8 (ribosomal protein S8)
- MRPL13 (mitochondrial ribosomal protein L13)
- HSPB1 (heat shock protein family B (small) member 1)
- OAZ1 (ornithine decarboxylase antizyme 1)
- MYL6 (myosin light chain 6)
- MZT2B (mitotic spindle organizing protein 2B)
- RPS15 (ribosomal protein S15)
- IL18 (interleukin 18)
- RUVBL2 (RuvB like AAA ATPase 2)
- RPL8 (ribosomal protein L8)
- RPL15 (ribosomal protein L15)
- LGALS1 (galectin 1)
- NDUFB7 (NADH:ubiquinone oxidoreductase subunit B7)
- RPLP0 (ribosomal protein lateral stalk subunit P0)
- COX4I1 (cytochrome c oxidase subunit 4I1)
- RPS3 (ribosomal protein S3)
- UXT (ubiquitously expressed prefoldin like chaperone)
- KRT17 (keratin 17)
- RPS17 (ribosomal protein S17)
- COX7C (cytochrome c oxidase subunit 7C)
- ECI1 (enoyl-CoA delta isomerase 1)
- RPSA (ribosomal protein SA)
- NDUFA11 (NADH:ubiquinone oxidoreductase subunit A11)
- COX6A1 (cytochrome c oxidase subunit 6A1)
- SSR4 (signal sequence receptor subunit 4)
- POLR2I (RNA polymerase II subunit I)
- RPL36 (ribosomal protein L36)
- RPL32 (ribosomal protein L32)
- RPL30 (ribosomal protein L30)
- BLOC1S1 (biogenesis of lysosomal organelles complex 1 subunit 1)
- MRPL52 (mitochondrial ribosomal protein L52)
- NENF (neudesin neurotrophic factor)
- RACK1 (receptor for activated C kinase 1)
- RPL37 (ribosomal protein L37)
- RPL10A (ribosomal protein L10a)
- S100A9 (S100 calcium binding protein A9)
- RPS11 (ribosomal protein S11)
- RPS2 (ribosomal protein S2)
- BUD31 (BUD31 spliceosome associated protein)
- TSTD1 (thiosulfate sulfurtransferase like domain containing 1)
- RPL31 (ribosomal protein L31)
- TIMP1 (TIMP metallopeptidase inhibitor 1)
- RPL7A (ribosomal protein L7a)
- MYL12B (myosin light chain 12B)
- NAXE (NAD(P)HX epimerase)
- RPS15A (ribosomal protein S15a)
- IFITM3 (interferon induced transmembrane protein 3)
- RPL23 (ribosomal protein L23)
- PHPT1 (phosphohistidine phosphatase 1)
- COX5B (cytochrome c oxidase subunit 5B)
- BLVRB (biliverdin reductase B)

Decreased expression (6):
DNAJC5, PCBP1, HNRNPA2B1, PHGDH, CHD4, DHRS2

Set: BB-99-UN48_10uM
Dose=10uM, 1-(2,6-Dichlorophenyl)-2-(furan-2-yl)-5-methyl-4-(2-methylpropyl)imidazole (Novartis, 155565880)
Link: https://pubchem.ncbi.nlm.nih.gov/compound/155565880
